BRD-A35588707_TENIPOSIDE_HA1E_6.0_h_10.0_um
Homo sapiens, Harmonizome dataset LINCS L1000 CMAP Signatures of Differentially Expressed Genes for Small Molecules

Set type: small molecule perturbation
Association: gene-small molecule associations by differential expression of gene following small molecule perturbation
Measurement: gene expression by L1000 assay

Increased expression (130):
- GCLC (glutamate-cysteine ligase catalytic subunit)
- CPE (carboxypeptidase E)
- RALGDS (ral guanine nucleotide dissociation stimulator)
- PMAIP1 (phorbol-12-myristate-13-acetate-induced protein 1)
- SAT1 (spermidine/spermine N1-acetyltransferase 1)
- GCH1 (GTP cyclohydrolase 1)
- TRIM29 (tripartite motif containing 29)
- TP63 (tumor protein p63)
- PPIF (peptidylprolyl isomerase F)
- DUSP14 (dual specificity phosphatase 14)
- ZMAT3 (zinc finger matrin-type 3)
- PLK3 (polo like kinase 3)
- BEX4 (brain expressed X-linked 4)
- FAS (Fas cell surface death receptor)
- NINJ1 (ninjurin 1)
- IER3 (immediate early response 3)
- TOB1 (transducer of ERBB2, 1)
- ATF3 (activating transcription factor 3)
- CD69 (CD69 molecule)
- HSPA4L (heat shock protein family A (Hsp70) member 4 like)
- PTGER4 (prostaglandin E receptor 4)
- ATP6AP2 (ATPase H+ transporting accessory protein 2)
- TDO2 (tryptophan 2,3-dioxygenase)
- S100A2 (S100 calcium binding protein A2)
- FGFR3 (fibroblast growth factor receptor 3)
- MAOA (monoamine oxidase A)
- INPP1 (inositol polyphosphate-1-phosphatase)
- HMOX1 (heme oxygenase 1)
- FOSL1 (FOS like 1, AP-1 transcription factor subunit)
- EGR1 (early growth response 1)
- RAMP1 (receptor activity modifying protein 1)
- GRN (granulin precursor)
- PPP1R3C (protein phosphatase 1 regulatory subunit 3C)
- PERP (p53 apoptosis effector related to PMP22)
- CDKN1A (cyclin dependent kinase inhibitor 1A)
- HLA-B (major histocompatibility complex, class I, B)
- BIRC3 (baculoviral IAP repeat containing 3)
- JUNB (JunB proto-oncogene, AP-1 transcription factor subunit)
- EGR2 (early growth response 2)
- ITM2A (integral membrane protein 2A)
- AHNAK2 (AHNAK nucleoprotein 2)
- GDF15 (growth differentiation factor 15)
- NKX3-1 (NK3 homeobox 1)
- LMNA (lamin A/C)
- TPD52L1 (TPD52 like 1)
- RBKS (ribokinase)
- CAMP (cathelicidin antimicrobial peptide)
- PPP1R15A (protein phosphatase 1 regulatory subunit 15A)
- GADD45A (growth arrest and DNA damage inducible alpha)
- SLC31A2 (solute carrier family 31 member 2)
- CKB (creatine kinase B)
- PTP4A1 (protein tyrosine phosphatase 4A1)
- SESN1 (sestrin 1)
- ABHD4 (abhydrolase domain containing 4, N-acyl phospholipase B)
- VEGFA (vascular endothelial growth factor A)
- NFKBIE (NFKB inhibitor epsilon)
- CD24 (CD24 molecule)
- DDB2 (damage specific DNA binding protein 2)
- FOSB (FosB proto-oncogene, AP-1 transcription factor subunit)
- CSTA (cystatin A)
- CES2 (carboxylesterase 2)
- BLCAP (BLCAP apoptosis inducing factor)
- NR4A1 (nuclear receptor subfamily 4 group A member 1)
- C1orf116 (chromosome 1 open reading frame 116)
- DDIT4 (DNA damage inducible transcript 4)
- AQP1 (aquaporin 1 (Colton blood group))
- TNFAIP3 (TNF alpha induced protein 3)
- CA2 (carbonic anhydrase 2)
- FDXR (ferredoxin reductase)
- G0S2 (G0/G1 switch 2)
- TMEM158 (transmembrane protein 158)
- TIGAR (TP53 induced glycolysis regulatory phosphatase)
- TRIM22 (tripartite motif containing 22)
- SERPINB5 (serpin family B member 5)
- CCL4 (C-C motif chemokine ligand 4)
- RELB (RELB proto-oncogene, NF-kB subunit)
- DCN (decorin)
- ICAM1 (intercellular adhesion molecule 1)
- RNF19B (ring finger protein 19B)
- DYRK3 (dual specificity tyrosine phosphorylation regulated kinase 3)
- SGPP1 (sphingosine-1-phosphate phosphatase 1)
- CCL2 (C-C motif chemokine ligand 2)
- NR4A3 (nuclear receptor subfamily 4 group A member 3)
- HBEGF (heparin binding EGF like growth factor)
- RGCC (regulator of cell cycle)
- IL1RN (interleukin 1 receptor antagonist)
- RPS27L (ribosomal protein S27 like)
- DNAJB2 (DnaJ heat shock protein family (Hsp40) member B2)
- CXCL13 (C-X-C motif chemokine ligand 13)
- DPT (dermatopontin)
- TPSAB1 (tryptase alpha/beta 1)
- CEACAM6 (CEA cell adhesion molecule 6)
- FUCA1 (alpha-L-fucosidase 1)
- ST18 (ST18 C2H2C-type zinc finger transcription factor)
- NR4A2 (nuclear receptor subfamily 4 group A member 2)
- NDRG1 (N-myc downstream regulated 1)
- DUSP5 (dual specificity phosphatase 5)
- ALOX5 (arachidonate 5-lipoxygenase)
- CD83 (CD83 molecule)
- MAP7 (microtubule associated protein 7)
- TUBA4A (tubulin alpha 4a)
- SLC7A5 (solute carrier family 7 member 5)
- ZDHHC11 (zDHHC palmitoyltransferase 11)
- TPSB2 (tryptase beta 2)
- SERPINI1 (serpin family I member 1)
- SOD2 (superoxide dismutase 2)
- CXCL8 (C-X-C motif chemokine ligand 8)
- IER5 (immediate early response 5)
- 1060P11.3
- ADO (2-aminoethanethiol dioxygenase)
- MCOLN1 (mucolipin TRP cation channel 1)
- FBLN1 (fibulin 1)
- DUSP2 (dual specificity phosphatase 2)
- LAMB3 (laminin subunit beta 3)
- AZGP1 (alpha-2-glycoprotein 1, zinc-binding)
- PHLDA3 (pleckstrin homology like domain family A member 3)
- IL1B (interleukin 1 beta)
- KRT5 (keratin 5)
- TSKU (tsukushi, small leucine rich proteoglycan)
- IL1A (interleukin 1 alpha)
- KRT17 (keratin 17)
- SFN (stratifin)
- SIK1 (salt inducible kinase 1)
- BTG2 (BTG anti-proliferation factor 2)
- BTG3 (BTG anti-proliferation factor 3)
- CD52 (CD52 molecule)
- MAFF (MAF bZIP transcription factor F)
- ABCB6 (ATP binding cassette subfamily B member 6 (LAN blood group))
- SCUBE2 (signal peptide, CUB domain and EGF like domain containing 2)
- SDC4 (syndecan 4)

Decreased expression (96):
- PIK3R1 (phosphoinositide-3-kinase regulatory subunit 1)
- FZD2 (frizzled class receptor 2)
- LMNB1 (lamin B1)
- RASA1 (RAS p21 protein activator 1)
- AHNAK (AHNAK nucleoprotein)
- CCNF (cyclin F)
- ADGRG6 (adhesion G protein-coupled receptor G6)
- TRAM2 (translocation associated membrane protein 2)
- ARID1A (AT-rich interaction domain 1A)
- JCHAIN (joining chain of multimeric IgA and IgM)
- IGHM (immunoglobulin heavy constant mu)
- SYT1 (synaptotagmin 1)
- TFPI (tissue factor pathway inhibitor)
- ZC3HAV1 (zinc finger CCCH-type containing, antiviral 1)
- QPRT (quinolinate phosphoribosyltransferase)
- RARRES1 (retinoic acid receptor responder 1)
- CXCL12 (C-X-C motif chemokine ligand 12)
- PDS5A (PDS5 cohesin associated factor A)
- SLC16A3 (solute carrier family 16 member 3)
- JARID2 (jumonji and AT-rich interaction domain containing 2)
- CASP7 (caspase 7)
- TMPO (thymopoietin)
- CENPF (centromere protein F)
- MBNL2 (muscleblind like splicing regulator 2)
- RESF1 (retroelement silencing factor 1)
- HOXA10 (homeobox A10)
- TNS3 (tensin 3)
- HMMR (hyaluronan mediated motility receptor)
- PKN2 (protein kinase N2)
- RPL38 (ribosomal protein L38)
- SMARCC1 (SWI/SNF related BAF chromatin remodeling complex subunit C1)
- HNRNPA2B1 (heterogeneous nuclear ribonucleoprotein A2/B1)
- RPL37A (ribosomal protein L37a)
- BEX1 (brain expressed X-linked 1)
- FOXJ3 (forkhead box J3)
- XIST (X inactive specific transcript)
- FOXO3 (forkhead box O3)
- MBNL1 (muscleblind like splicing regulator 1)
- PLCB1 (phospholipase C beta 1)
- JPT1 (Jupiter microtubule associated homolog 1)
- CDC25B (cell division cycle 25B)
- CP (ceruloplasmin)
- SNCA (synuclein alpha)
- SLC25A13 (solute carrier family 25 member 13)
- NREP (neuronal regeneration related protein)
- PAM (peptidylglycine alpha-amidating monooxygenase)
- SMAD3 (SMAD family member 3)
- CDH2 (cadherin 2)
- PXDN (peroxidasin)
- CFI (complement factor I)
- AFF1 (ALF transcription elongation factor 1)
- PRC1 (protein regulator of cytokinesis 1)
- PLK1 (polo like kinase 1)
- HOXC6 (homeobox C6)
- MYC (MYC proto-oncogene, bHLH transcription factor)
- ZMYND8 (zinc finger MYND-type containing 8)
- SNRPE (small nuclear ribonucleoprotein polypeptide E)
- SEC14L1 (SEC14 like lipid binding 1)
- SLC35F2 (solute carrier family 35 member F2)
- HOXA5 (homeobox A5)
- IGL (immunoglobulin lambda locus)
- AKAP12 (A-kinase anchoring protein 12)
- SPTBN1 (spectrin beta, non-erythrocytic 1)
- XPO7 (exportin 7)
- TNS1 (tensin 1)
- SPTLC2 (serine palmitoyltransferase long chain base subunit 2)
- LAPTM4B (lysosomal protein transmembrane 4 beta)
- IGFBP4 (insulin like growth factor binding protein 4)
- TBC1D4 (TBC1 domain family member 4)
- GRB10 (growth factor receptor bound protein 10)
- PTPN12 (protein tyrosine phosphatase non-receptor type 12)
- CCNA2 (cyclin A2)
- ZMIZ1 (zinc finger MIZ-type containing 1)
- AMMECR1 (AMMECR nuclear protein 1)
- SMYD2 (SET and MYND domain containing 2)
- LEF1 (lymphoid enhancer binding factor 1)
- MYO10 (myosin X)
- UCK2 (uridine-cytidine kinase 2)
- LAMP5 (lysosome associated membrane protein 5)
- PROM1 (prominin 1)
- TYRP1 (tyrosinase related protein 1)
- CDCA3 (cell division cycle associated 3)
- EPS8 (EGFR pathway substrate 8, signaling adaptor)
- NR2F2 (nuclear receptor subfamily 2 group F member 2)
- NUCKS1 (nuclear casein kinase and cyclin dependent kinase substrate 1)
- CENPA (centromere protein A)
- NRIP1 (nuclear receptor interacting protein 1)
- AURKA (aurora kinase A)
- ASPM (assembly factor for spindle microtubules)
- LARP1 (La ribonucleoprotein 1, translational regulator)
- PLIN2 (perilipin 2)
- UCHL1 (ubiquitin C-terminal hydrolase L1)
- LPP (LIM domain containing preferred translocation partner in lipoma)
- DLGAP5 (DLG associated protein 5)
- TCF7L2 (transcription factor 7 like 2)
- ALCAM (activated leukocyte cell adhesion molecule)
